Organism: Homo sapiens
Source: Harmonizome dataset NIBR DRUG-seq U2OS MoA Box Gene Expression Profiles
Set type: drug perturbation
Association: gene-drug perturbation associations by differential expression of gene following drug perturbation
Measurement: gene expression by RNA-seq

Increased expression (2):
TMEM258 POLR2L

Gene set: AA-94-TU18_0.1uM
Dose=0.1uM (Novartis)
